Perturbed factor: GATA4 (DataSet_03_106)
Species: Homo sapiens
Database: KnockTF
Method: differential expression after knockdown or knockout of a transcription factor or cofactor; direction is not given

Most changed genes, in the source's order (500):
SLC25A31, PABPC5, DNAI3, IL7, HS3ST3A1, SNORD114-3, DCAF12L2, MGC27382, GRIK1-AS1, PITX2, SOX18, SELE, LANCL3, AMDHD1, RGS7BP, EPYC, SERPINA10, ERMN, KRT82, ADAM32, PDZRN4, USP26, CETN1, DIRAS2, NOL4,
RAD21L1, PDGFRL, SFTA3, PCDHB1, CSNK1A1P1, CDY1, CCIN, RANBP3L, ABCG5, HS3ST6, TDRD6, GRIA1, RBP7, PTH, CPA3, EMILIN1, KIR3DL1, LHX8, CCDC89, CEACAM8, TGM7, FLG2, SLC7A10, FXYD7, KCNU1,
MCF2L2, RAPSN, POLR3E, VN1R1, RHBDL1, LOC340357, ADGRE3, ZNF615, IGFBPL1, NLGN4Y, MIR4296, AGRP, ACOX2, CIMAP1D, FAM81B, C2orf80, AGBL2, TRANK1, TRPV4, NEGR1, PCDH8, C1QA, KCNK2, SHISA4, CST7,
FGF7P3, LYZL1, RSPO2, GYS2, SMR3A, F9, KCNJ13, CPXCR1, CDX4, FRMD7, ASPNAT, PXDNL, SERPINA7, MATN1, OR8D2, TBC1D28, TMEM200A, SLC6A1, C14orf39, SLC16A14, HHAT, C11orf96, CRY2, HOXA1, MLC1,
MYO1H, RNF217-AS1, GPR25, ZNF366, DDI1, COL21A1, FN3K, FSIP2, ZNF613, PSTPIP1, RHCG, CCR3, SIRPB2, ASB9, C10orf71, KRTAP9-3, IFNA4, FLJ30679, MMP21, AADAT, BTN1A1, TM6SF1, NTM, ANKRD34C, FAM47C,
CLDN8, ADAMTS20, C1orf220, CPA1, IFI44L, AQP10, MAGEA8, TAF7L, TREM2, MAGEB3, DIRC1, C5AR1, GABRB1, TAC1, CHN1, CYP4F11, FAT2, NICOL1, H2BC11, CPB1, CXCL13, BLMH, DUSP21, VNN3P, ADGRE1,
CNTN3, TUBAL3, OR7A10, SPARCL1, C16orf78, MEFV, CAPZA3, H1-9P, PCDHB5, DIO1, DMRTA1, MTTP, ZNF382, TBX15, CRIP3, HBQ1, TMEM100, MAGEC3, GNRH2, RPE65, TRIM63, PROS1, KERA, C18orf21, PABPC4L,
TTLL6, LOC100132891, DLGAP3, CHRM1, FLT3, TTTY10, BMX, CXorf58, MACF1, LOC375196, NLRP7, AGBL3, CRNN, FKBP6, FRMPD1, CDHR3, GLIS1, TAS2R10, DPYS, UGT2B4, OR7A17, NCKAP5, RNF146, LRFN1, HEPACAM2,
EYS, GGH, TMEM31, ZNF546, OPN4, LBH, PARP15, GLYATL1, RGS17, DCAF4L1, SLC22A2, CACNA2D3, BCL2L10, ATP4A, CTXN1, JCHAIN, SPACA3, PTPRD, SPATA1, RNF112, TTYH1, SULT2A1, SLITRK4, IZUMO2, COL23A1,
CD69, PTPN20, LECT2, ZNF470, CNBD1, LOC728024, HCG4, LOC100129935, CCNA1, NLRP10, ASB17, CHODL, ZNF404, TSPYL5, GRK3, C8B, IAPP, IBSP, FLJ12825, TMEM47, S100A3, CR1L, DPYD, HPSE2, GALR1,
SRPK3, CHRNB4, ANPEP, TRIM72, MIXL1, LOC100379224, CTSF, LOC286367, RP1, DRP2, CHIA, LOC339568, OR10H2, INE1, WASF1, GARIN1A, SULF1, MYOCD, HS3ST5, MAP2, XAGE3, TMEM17, SCUBE1, CAPN14, PVALB,
C10orf62, SPACDR, HCRTR2, KHDC1L, GNAT3, TH, FMO3, FBXL2, FJX1, ANO5, HTR3B, MN1, GYPC, ASB11, PSAT1, GJD4, UGT2B28, DUSP9, NEK10, MAGEB4, MSMB, GALNTL6, VENTXP1, IRS4, CDRT15L2,
TXK, OTX1, BARX2, NEUROG3, RASL10A, HAO1, CREG2, SYT14, SEL1L2, ZNF140, GNMT, GABRG1, PRG2, REG1B, ERO1B, KRTAP4-2, RNASE2CP, KLRA1P, MAS1, H1-5, PDE2A, NHSL2, MAN1A1, WT1-AS, C1orf105,
NECAB1, MMRN1, ANO3, NETO2, DCLK3, SYCP1, ZNF256, C1orf162, KRTAP17-1, GOLGA6L6, ZNRF4, HORMAD1, ZNF99, PHLDB1, IFNK, OPRK1, OPRD1, ZNF324, PRIMA1, AOX2P, LOC1720, LHFPL5, AOX1, ADAMTS3, ENDOU,
PDC, SOST, SEPTIN3, THSD7B, TMEM132E, KRTAP3-3, ELSPBP1, IMPG1, CTTNBP2, TNS2, LGALS13, BEND6, CCDC83, DGKQ, TBR1, ATXN8OS, NEUROD4, SLC15A3, TRIML2, LPAL2, ZNF83, CYP11B1, CFHR3, CD72, KRT1,
VLDLR, IRX3, DACT1, LINC02860, CD5L, HLA-DQA1, TUBA8, C1S, LPIN3, AGXT2, KCNA10, CNTNAP3, KLRC4, CST8, LOC574538, DCX, ANKS4B, TPO, PDCD1, KLF14, IL22RA2, RBM24, SOX3, TAGAP, KIR2DS4,
STYXL2, TEX12, ARHGAP6, ZNF821, HUNK, CCDC63, MAS1L, BTBD17, LRRC19, MRC1, ENPP7, GPR52, DCAF12L1, LOC100287704, HOXD8, PRKG2, PURG, MPV17L, SLC5A12, SLC7A13, HPGDS, TMPRSS11B, PCDHB8, LINC02915, MCOLN2,
SERPINA12, CHGA, OXGR1, LRP3, ALOX15, CHST8, CFAP53, IRS2, IBTK, FGF16, DDX25, KLHL10, CYP27A1, C2orf81, FMO6P, CRB2, SRMS, AOAH, FSD2, HIPK4, FAM124B, GABRR3, S1PR1, AFP, OGFRL1,
EFHD1, RPL39L, PCDHB12, EMILIN3, XIRP1, SOX21, CASP12, MORC1, INSL6, PTDSS2, IFNA21, KCNQ5, OTX2, ACOT12, HCRTR1, CXCL11, IL5, DSG1, GCG, KLRG1, SLC27A6, SCTR, DNAJB7, FERMT2, NDRG4,
MOGAT1, TCTN1, SAGE1, CCDC38, ZNF713, HSD17B7P2, NME5, COL10A1, NTS, PNCK, DUOXA2, RMST, EBF2, CLEC4D, PTPRM, CAV3, DYDC2, CFAP47, H4C13, NFE2, STARD8, H2BC13, OR52A1, YWHAH-AS1, ZNF527
